# Capmatinib_SNU-423

Organism: Homo sapiens
Source: Harmonizome dataset Tahoe Therapeutics Tahoe 100M Perturbation Atlas
Set type: drug perturbation
Association: gene-drug perturbation associations by differential expression of gene following drug perturbation
Measurement: gene expression by RNA-seq

Capmatinib perturbation in SNU-423 cell line (Tahoe Therapeutics)

Increased expression (100):
MT2A RPS4X RPS12 GAPDH HLA-B RPS3 ARRDC3 RPS2 RPL37A CTNNB1 MORF4L2 RPS8 DCBLD2 RPL23 MXI1 HSP90AB1 HSP90AA1 NPM1 RACK1 RPL12 EIF1 KLF6 RPL26 HIF1A SFTPA2
B2M RPL36 EZR LDHA HSPA8 ANKRD1 YBX1 PRRC2C RPL5 RPS17 RPS19 IFIT1 PCLO RPL17-C18orf32 SERINC1 SOX9 NONO NACA RPS23 IFI6 DYNLL1 YWHAG SPTBN1 IFITM3 GADD45B
SPAG9 ANXA1 RPL11 TOP2A STAT3 EEF1A1 IFIT2 NAP1L1 SQSTM1 TPT1 NDRG1 RPS29 RPS6 SET NFATC2 APP IGFN1 RPL31 FLNA RPL9 ANKRD28 FTL STAT1 MKI67 HELZ2
EIF4A1 RPL38 RPL14 CREB5 RPL7 NFE2L1 DUSP10 RPL18 RPL35 JMJD1C SDC4 RPL36A PAPOLA IFITM1 RPS27 SYAP1 BCL2L1 EIF2AK2 ENO1 LUC7L3 SRP14 ATF3 RFX3 RPL37 TMF1

Decreased expression (100):
- SOD2 (superoxide dismutase 2)
- FN1 (fibronectin 1)
- FRMD4A (FERM domain containing 4A)
- VIM (vimentin)
- IQCJ-SCHIP1 (IQCJ-SCHIP1 readthrough)
- GLIS3 (GLIS family zinc finger 3)
- AKAP12 (A-kinase anchoring protein 12)
- PDE10A (phosphodiesterase 10A)
- CADM1 (cell adhesion molecule 1)
- ZMYND8 (zinc finger MYND-type containing 8)
- FNDC3B (fibronectin type III domain containing 3B)
- RAI14 (retinoic acid induced 14)
- HMGA2 (high mobility group AT-hook 2)
- TANC2 (tetratricopeptide repeat, ankyrin repeat and coiled-coil containing 2)
- CDH13 (cadherin 13)
- DST (dystonin)
- FTH1 (ferritin heavy chain 1)
- ABCA1 (ATP binding cassette subfamily A member 1)
- COL6A3 (collagen type VI alpha 3 chain)
- DIAPH2 (diaphanous related formin 2)
- AGAP1 (ArfGAP with GTPase domain, ankyrin repeat and PH domain 1)
- KCNMA1 (potassium calcium-activated channel subfamily M alpha 1)
- GRIN2A (glutamate ionotropic receptor NMDA type subunit 2A)
- VCAN (versican)
- CD44 (CD44 molecule (IN blood group))
- IGFBP3 (insulin like growth factor binding protein 3)
- PAPPA (pappalysin 1)
- TNS3 (tensin 3)
- HSPA5 (heat shock protein family A (Hsp70) member 5)
- PLIN2 (perilipin 2)
- TRIO (trio Rho guanine nucleotide exchange factor)
- PGK1 (phosphoglycerate kinase 1)
- DLG1 (discs large MAGUK scaffold protein 1)
- UBE2E2 (ubiquitin conjugating enzyme E2 E2)
- AKT3 (AKT serine/threonine kinase 3)
- EXT1 (exostosin glycosyltransferase 1)
- IMMP2L (inner mitochondrial membrane peptidase subunit 2)
- FRMPD4 (FERM and PDZ domain containing 4)
- SDK1 (sidekick cell adhesion molecule 1)
- NAV1 (neuron navigator 1)
- ADAM12 (ADAM metallopeptidase domain 12)
- LPP (LIM domain containing preferred translocation partner in lipoma)
- CTSD (cathepsin D)
- EGR1 (early growth response 1)
- HSP90B1 (heat shock protein 90 beta family member 1)
- PTPRK (protein tyrosine phosphatase receptor type K)
- SFRP1 (secreted frizzled related protein 1)
- ZCCHC7 (zinc finger CCHC-type containing 7)
- VCL (vinculin)
- ZBTB20 (zinc finger and BTB domain containing 20)
- IL1RAPL1 (interleukin 1 receptor accessory protein like 1)
- ZFAND3 (zinc finger AN1-type containing 3)
- AFF3 (ALF transcription elongation factor 3)
- CASK (calcium/calmodulin dependent serine protein kinase)
- MMP12 (matrix metallopeptidase 12)
- ATXN1 (ataxin 1)
- NHS (NHS actin remodeling regulator)
- AHNAK (AHNAK nucleoprotein)
- P4HA2 (prolyl 4-hydroxylase subunit alpha 2)
- MARCKS (myristoylated alanine rich protein kinase C substrate)
- MAML2 (mastermind like transcriptional coactivator 2)
- EGFR (epidermal growth factor receptor)
- AFF4 (ALF transcription elongation factor 4)
- RBMS3 (RNA binding motif single stranded interacting protein 3)
- P4HB (prolyl 4-hydroxylase subunit beta)
- QKI (QKI, KH domain containing RNA binding)
- C3 (complement C3)
- PRR16 (proline rich 16)
- SUPT3H (SPT3 homolog, SAGA and STAGA complex component)
- ARID1B (AT-rich interaction domain 1B)
- SCD (stearoyl-CoA desaturase)
- CLMP (CXADR like cell adhesion molecule)
- LOX (lysyl oxidase)
- MACF1 (microtubule actin crosslinking factor 1)
- ATRX (ATRX chromatin remodeler)
- MAGI2 (membrane associated guanylate kinase, WW and PDZ domain containing 2)
- SMAD3 (SMAD family member 3)
- SOX5 (SRY-box transcription factor 5)
- TPM4 (tropomyosin 4)
- BNC2 (basonuclin zinc finger protein 2)
- TENM2 (teneurin transmembrane protein 2)
- PHLDA1 (pleckstrin homology like domain family A member 1)
- SLC35F3 (solute carrier family 35 member F3)
- VEGFA (vascular endothelial growth factor A)
- PSD3 (pleckstrin and Sec7 domain containing 3)
- EFNA5 (ephrin A5)
- LRRC7 (leucine rich repeat containing 7)
- COL8A1 (collagen type VIII alpha 1 chain)
- ASAP1 (ArfGAP with SH3 domain, ankyrin repeat and PH domain 1)
- ARFGAP3 (ARF GTPase activating protein 3)
- BICC1 (BicC family RNA binding protein 1)
- SBF2 (SET binding factor 2)
- TPM1 (tropomyosin 1)
- SERPINE1 (serpin family E member 1)
- ZFP36L1 (ZFP36 like 1 zinc finger CCCH-type)
- CITED2 (Cbp/p300 interacting transactivator with ED-rich tail 2)
- RAD51B (RAD51 paralog B)
- IGF2BP2 (insulin like growth factor 2 mRNA binding protein 2)
- UGCG (UDP-glucose ceramide glucosyltransferase)
- COL1A2 (collagen type I alpha 2 chain)
